Gene set: Macroh2A1 Paracrine-Mediated Chemoresistance Cd25 GSE131680 2
Species: Homo sapiens
Database: Enrichr library RNAseq Automatic GEO Signatures Human
Study: GSE131680
Set type: genes differentially expressed between conditions of a GEO RNA-seq study

Up-regulated or higher (250):
HYKK, ZCRB1, ABCG1, ABCA3, ERO1B, ZNF493, ST3GAL5, TMEM50B, SNAP25, KLHL24, MAPK9, ALDOC, ABTB1, ELOVL4, NDRG4, SAMTOR, FAM162B, HACE1, TLE3, EFR3B, SLC1A1, SEMA6C, PCMTD1, ENPP3, TMEM170B,
C9orf72, CDC25C, ZNF738, ANKRD6, PDGFRA, RECK, REEP2, PANX2, PON3, SMIM8, NXPE3, AMN1, UBE2L6, MMP11, HAMP, HPF1, TXNIP, GLRX, CTHRC1, GINM1, BCAS4, KLHL7, CREG1, DNASE2, ZBTB25,
RRAGD, PITX2, NENF, CSRP2, TRIQK, APLP1, CRABP2, PSMB9, SERPINI1, AC092651.1, ADAMTSL4, GCA, PKIA, B3GNT7, TMEM106C, SYT2, GDPD1, CDKN2D, INSIG2, PTPRU, FAM171B, MTURN, TUBB8B, VLDLR, PPP2R2C,
OGFRL1, BNIP3L, KLC3, TMEM243, TDP2, GET1, CNIH4, TSPAN31, CAPRIN2, GDE1, ULBP2, MCOLN3, TMEM38A, BNIP3, CDX2, ACOT13, C17orf75, MAD2L2, ANKRD36, ABHD10, PFKFB4, SPC24, DDIT4, CRYL1, CHRNA5,
C4orf33, GPR153, PBK, DIRAS1, C1orf21, PDGFRL, SDF2, NLGN2, GALNT6, GABARAPL2, CEP44, CNIH2, PDE4C, VAMP4, GPD1L, L3MBTL1, ABHD15, RAB26, NIPSNAP3A, DTNB, SCPEP1, HPRT1, MAP2K6, GSTA4, SEPTIN5,
P4HA1, PAQR3, ASNS, GSTA1, SEC22A, BPGM, GPR160, CCDC126, PCDH1, BLVRB, ENPP5, FGG, GOLGA6L9, GNG10, PPM1K, POLR3GL, FOXC1, DTD1, TSPAN12, TP53I11, NDRG1, TMOD2, LMBR1L, MLF1, BDH2,
POGLUT2, EFNA3, SNTA1, TMEM141, UGT1A1, SMAD9, PLCD1, GPX8, TTLL3, BPHL, NDRG2, MRNIP, CRISPLD1, HLA-DMB, CDKN2C, ERFE, RP11-568K15.1, NPC2, CBX7, PECR, DSE, CFAP36, EOMES, TMEM38B, GPR137B,
SEMA4F, PEX11A, KREMEN1, HLA-B, PALM3, SPC25, HCN2, CKB, C1QL4, NOTCH3, CSPG5, SLC44A2, SH3BP5, MGARP, FAM161A, MCUB, OSTF1, TBC1D31, SEPTIN7P2, DZIP1, STEAP1B, UCP1, AKAP7, IRAK1BP1, FAM234B,
GOLGA2P5, TMEM107, GRAMD1C, TIPE3, PEX2, CYBRD1, NAAA, SLITRK3, LIPA, RP11-504P24.3, MORN2, PLXND1, SH3BP2, NYNRIN, DENND2C, CYRIA, PLA2G12A, UAP1, DEPDC1B, NRGN, TSPAN33, FOXO4, CNOT8, BEX5, EFHD1,
SPX, HILPDA, HTRA1, NECAB1, ACSS2, NEO1, TMCC1, PRELID2, CCNG2, FAM162A, FGF11, ASIC1, FAM229B, PDK1, GHR, CDKN3, ARL6, BBS7, NQO2, CERCAM, SPAG4, SELENOW, BHMT, TMEM8B, SLC66A3

Down-regulated or lower (250):
PHLDA1, GLIPR1, SYNPO, KRT19, LIPC, SPTAN1, INSIG1, DKK1, CTSE, ANGPTL3, ETV4, SLCO2B1, GRIA3, OLFM2, EDN1, MCM5, MGAM, AJUBA, AREG, SPTBN1, PLK2, CXCL16, SPINT1, RASD1, PRSS23,
FAM107B, VCL, SLC43A1, CDKN2B, CDH6, MYL9, ADAMTS1, RRBP1, COL12A1, CX3CL1, WDR1, VIL1, ITIH2, ITGA2, CCR6, CPA2, ZYX, TNFRSF11B, CCDC86, GRWD1, RAB27B, PCBP4, PRKAR1B, SLC20A2, TMEM184A,
FLNA, SIPA1L3, HSPB8, TAGLN, TRIM8, FST, SLC2A8, TAGLN2, CAVIN1, LASP1, CNN2, CLDN6, PI3, MYOF, DHX37, NES, TPM4, SI, SREBF2, NRP1, UHRF1, BMP2, DPH2, TWNK, RAP1GAP2,
MXRA8, KRT18, IL18, SQLE, KRT8, SYTL5, INPP1, SLC7A7, HDAC9, UTP20, CPN1, PLOD3, ANXA1, ATP2B1, DHCR7, AGR2, PPL, UGT2B15, MYC, CH507-42P11.8, ACSL5, INHBB, SGK2, GDF15, CALD1,
THBS1, SERPINB8, PDLIM1, DUSP5, ELFN2, EPHA2, CHST3, EEPD1, SERPINE2, ATF5, DUSP4, RBM19, TJP2, GPATCH4, TTLL12, CIDEB, AADAC, NOL6, HMGCR, TYRO3, IRAK1, ANKRD1, SUSD1, IPO4, LAMB1,
SERPINH1, MTHFD1L, CIDEC, TM4SF1, SHB, GAL, LMCD1, FZD5, MYH9, PUM3, SLC6A11, ARSJ, TRIP6, TRNP1, LAMC2, BYSL, VIM, ARHGEF18, PROM1, BEND3, AEN, HYI, RND3, DUSP3, ISM1,
MTSS2, KLRK1, S100A16, GLDC, SEPTIN9, VSIR, MYO1C, NUAK2, ABCC2, NUAK1, SMOX, FOXQ1, AHR, CCN1, SLC7A5, LOXL4, F3, EHD4, PARVA, VARS1, NDST1, ACTN4, THSD4, ENC1, CABLES1,
MGLL, NUCLEOLIN, PDE3A, ETS2, GBP1, TRIB1, RRS1, CRIM1, UBASH3B, HSD17B2, TNFRSF21, HSPG2, ATIC, PACS1, AGMAT, TGFB2, RHOU, CSF1, NHSL3, CCDC85C, OLFML3, GPER1, TRABD2B, RELN, MATN3,
ANXA3, KRT23, SPSB1, CSRP1, MYBBP1A, JAG1, APLN, NOP2, SAA4, SLC6A14, HDGF, RRP12, GPRC5B, NOP14, WWC1, CYP1B1, DCDC2, TMEM131L, LUM, KAT14, TM4SF4, NEXN, BCL2L1, GOT1, SCGN,
SORCS2, CYP2B6, TINAGL1, TNFRSF19, FBLIM1, LANCL2, HABP2, LDLR, EMP3, MISP, CHST9, BCL9L, CD44, MICAL2, SERPINE1, CCN2, HEPH, GNL3L, HPX, FADS2, NCF2, LAD1, COL5A2, CARD10, ACTN1
